Organism: Homo sapiens
Source: Harmonizome dataset Carcinogenome Chemical Perturbation Carcinogenicity Signatures
Set type: small molecule perturbation
Association: gene-small molecule perturbation associations by differential expression of gene following small molecule perturbation
Measurement: gene expression by L1000 assay

Increased expression (23):
- CSK (C-terminal Src kinase)
- CHN1 (chimerin 1)
- TIAM1 (TIAM Rac1 associated GEF 1)
- PNKP (polynucleotide kinase 3'-phosphatase)
- HOXA10 (homeobox A10)
- PLCB3 (phospholipase C beta 3)
- ADGRE5 (adhesion G protein-coupled receptor E5)
- E2F2 (E2F transcription factor 2)
- BACE2 (beta-secretase 2)
- SMARCD2 (SWI/SNF related BAF chromatin remodeling complex subunit D2)
- CBR3 (carbonyl reductase 3)
- PPARG (peroxisome proliferator activated receptor gamma)
- NUDT9 (nudix hydrolase 9)
- CASP2 (caspase 2)
- STK10 (serine/threonine kinase 10)
- LOC122526780 (uncharacterized LOC122526780)
- FZD7 (frizzled class receptor 7)
- RPP38 (ribonuclease P/MRP subunit p38)
- MKNK1 (MAPK interacting serine/threonine kinase 1)
- NR3C1 (nuclear receptor subfamily 3 group C member 1)
- ANO1 (anoctamin 1)
- PPIC (peptidylprolyl isomerase C)
- PFKL (phosphofructokinase, liver type)

Decreased expression (19):
HSD17B11, CDC20, GDF15, VAT1, CAB39, TARBP1, SCAND1, KDM3A, ZNF586, ITFG1, ADI1, RNF167, CD58, IARS2, RALA, ZMIZ1, TOMM34, CRELD2, TLCD3A

Set: CRCGN012_HEPG2_24H:B04
DMSO perturbation at 24 h in HEPG2 (Carcinogenome)
